MECP2 KD MOUSE GSE47150 CREEDSID GENE 361 UP
Mus musculus (genes given as human orthologs), ChEA3 benchmark signatures

Content: genes that go up after a single transcription factor is knocked out, knocked down or overexpressed (GEO study)

Genes (275):
ACAT2, ACO2, ACOT7, ACTB, ACTG1, AKR1A1, ALDOA, ALDOC, AMPH, ANAPC5, AP2M1, APLP1, APOE, ATP1B1, ATP5F1A, ATP5F1D, ATP5MC3, ATP5MF, ATP5PB, ATP5PD, ATP5PF, ATP6AP1, ATP6AP2, ATP6V0C, ATP6V0D1,
ATP6V0E2, ATP6V1A, BASP1, BEX1, BEX2, BEX3, BNIP3, BSG, CALM2, CCT5, CCT6A, CD24, CD81, CFL1, CHCHD2, CKB, COX4I1, COX5A, COX5B, COX6A1, COX6B1, COX6C, COX7A2, COXFA4, CPE,
CRMP1, CST3, CTNNB1, DBI, DNAJA1, DNER, DPYSL2, DPYSL3, DSTN, DYNLL1, DYNLL2, EEF1A1, EEF1A2, EEF1B2, EEF1G, EEF2, EID1, EIF3F, EIF4A1, EIF4A2, EIF5A, ELOB, ENC1, ERO1A, FABP7,
FEZ1, FNBP1L, FTH1, FXYD6, GABARAP, GAP43, GNB2, GNG3, GPM6A, H3-3B, HIGD2A, HMGB1, HNRNPAB, HSBP1, HSP90AA1, HSP90AB1, HSPA8, HSPD1, KXD1, LAPTM4A, LDHA, LY6H, MAP1LC3A, MARCKSL1, MATR3,
MDH2, MFGE8, MIF, MORF4L1, MORF4L2, MPC1, MT1A, MT2A, MT3, MYL6, NACA, NBEA, NCKAP1, NDFIP1, NDRG4, NDUFA1, NDUFA12, NDUFA13, NDUFA3, NDUFA8, NDUFB5, NDUFV3, NEDD8, NME1, NME2,
NNAT, NPTN, NR2F1, NREP, OAZ1, OLFM1, OLIG1, PABPC1, PCBP1, PEBP1, PFN2, PGAM1, PGK1, PGRMC1, PIGQ, PKM, POMP, PPIA, PPIB, PPP1CA, PPP1CC, PPP2R1A, PRNP, PSAP, PSMA2,
PSMA4, PSMB4, PSMB6, PSMB7, PTGES3, PTMA, RAB3A, RACK1, RBBP7, RHEB, RPL10, RPL10A, RPL11, RPL12, RPL13, RPL13A, RPL14, RPL15, RPL18, RPL18A, RPL19, RPL21, RPL22, RPL23, RPL23A,
RPL24, RPL26, RPL28, RPL3, RPL32, RPL35, RPL35A, RPL36A, RPL36AL, RPL37A, RPL38, RPL4, RPL41, RPL6, RPL7, RPL7A, RPL8, RPL9, RPLP0, RPLP1, RPLP2, RPS10, RPS11, RPS14, RPS15,
RPS15A, RPS17, RPS2, RPS20, RPS21, RPS23, RPS24, RPS25, RPS26, RPS27A, RPS28, RPS29, RPS3, RPS4X, RPS5, RPS7, RPS8, RPSA, RTN1, RTN3, SDHB, SELENOW, SERINC1, SERPINE2, SH3BGRL3,
SLC25A4, SNAP25, SNAP47, SNCA, SNHG6, SNRPE, SNX17, SNX3, SPARCL1, SQLE, SRSF5, STMN1, STMN2, STMN3, STMN4, SYBU, TBCB, TCP1, TECR, TKT, TMA7, TMSB10, TMSB4X, TPI1, TSC22D1,
TSPAN13, TSPAN3, TSPYL4, TUBA1A, TUBA1B, TUBB2A, TUBB2B, TUBB3, UBC, UCHL1, UQCRB, UQCRC1, UQCRH, VCP, VDAC1, VDAC2, VDAC3, VTI1B, WASF1, YBX1, YWHAB, YWHAE, YWHAH, YWHAQ, ZBTB18
